Organism: Homo sapiens
Source: KnockTF
Method: differential expression after knockdown or knockout of a transcription factor or cofactor; direction is not given

Most changed genes, in the source's order (500):
SPOCD1, CACNG3, NETO2, ALDOC, CMTM6, DDIT4, EGR3, VGF, CHGB, PNPLA3, STARD4, FGFR4, LYPD1, TM7SF2, WARS1, LINGO1, GPX7, DRAM1, CCNG1, BNIP3, GNPNAT1, MANEA, SLC16A3, LMLN, RGS4,
CNN2, FBLN5, LYSMD3, TRAPPC6B, HMGCS1, GNG5, MMP3, KPNA5, CORO2B, EGR1, KDELR3, MDK, POGLUT3, GATM, TAF13, ARC, PLA2G4A, TRIM69, SLC25A4, TBPL1, MBTPS1, PRKACB, NSF, IDH1, STC1,
PHLDA2, GULP1, SPOPL, SOCS4, ERG28, JUNB, TMEFF2, CPNE4, OAS1, LGR4, SERTAD1, FSD1, LRRC49, THBS1, ARPC1B, UNC13A, PGM2L1, TMEM45A, BST2, RND3, OAS3, SPRY2, KRT10-AS1, TIMP2, LY96,
FBXO36, CREBL2, RECK, DHCR7, P4HA2, SNAPIN, BCAT1, CEP15, TYSND1, SCNM1, PPP1CA, ELOVL4, RAC3, LGALS3BP, RAB11FIP2, ZFP36L1, MVD, TRIM9, NT5DC2, ACAT2, ERRFI1, PCYT2, BLTP3A, TPRG1L, CAP2,
STC2, DNAI3, TMTC4, CSGALNACT2, SLC29A2, CLIP3, TBC1D5, GDAP1, SLC25A10, UBE2M, AIRIM, SPRY4, MAP3K12, TAB3, MMAB, LYPLA1, INA, SOAT1, SLC35F1, FOSL1, KIF14, PHTF1, PDK1, SMO, CDC37L1,
RGS5, SERPINE1, QPCTL, GALNT1, SLC2A1, IL11, RP9, NEMP2, CHAC1, SERTAD4, AKT1, TMEM192, TFPI2, RALGPS2, CDC42EP3, TMEM205, JAG1, PPEF1, NPR3, AKR1C3, EGLN3, KIF3A, RFLNB, YRDC, SESTD1,
C10orf88, GNE, EFEMP2, INHBE, CSRNP1, MTF2, DPF1, COL6A1, FOS, CREG1, PFKFB4, SH3BP5, S100A10, MAPRE3, SAMHD1, GPM6B, HEATR1, ADAM9, COL1A2, NEK7, SHISA6, CCNG2, ARHGAP1, TUBB2B, LITAF,
ZNF263, ATG14, RPS15A, OTUD6B, COQ10B, DPF2, NAA30, SIAE, EFNA4, CLU, RNF40, MMP1, PIP4P2, VPS4B, PPP1R15A, RRAS, E2F7, ZNF480, RPS26, PRTG, ZNF618, JKAMP, RHOH, TOMM5, SYT11,
RBM7, MTMR2, SGK1, SERPINH1, MORC4, EBI3, SNX12, UBASH3B, C21orf91, ELL2, BAMBI, VEZT, FRMD4A, PACSIN3, EAF1, GOLPH3L, CCNE1, STAG1, ATP6V1C1, MAD2L1, ACAA2, DDX60L, PEG10, SCARB1, ZNF610,
DLG4, SLC35A3, NEFM, NUDT4, ZBTB41, ECH1, TAOK3, SNX9, NECAP1, TNXA, DCUN1D3, RASGEF1B, TMT1A, NOL4, NDST4, IFRD1, SYP, ELL, MVK, CHST14, ATP6V1A, FLCN, HMGCR, NAV3, RYBP,
CTH, SPTBN1, ZBTB43, SEZ6, KATNAL2, PCNX2, MYBL1, LY6E, PABPC4, LPIN1, ENOSF1, CRAT, XPNPEP2, HSDL1, PTEN, PARD6B, KAT2B, C1orf54, RNF5, PCK2, TRAK2, SGSM3, LOXL2, S100A7A, GMPR2,
KREMEN1, CA11, CARNMT1, CTNND2, QRSL1, SPRY1, AMZ2, SCN8A, ALDH2, SYN1, TST, DUSP5, NEDD4, PCDH17, CA9, TNFRSF21, NRSN2, B3GALT1, LPP, USP28, ISL1, COL4A1, PRPF3, SAMD5, TTC19,
TXNDC12, IL7R, PF4, KCTD9, EBP, ASAH1, ELOVL2, REEP5, YDJC, SATB2, CNDP2, NR1H2, TMX3, ZNF670, SPRED1, APLP1, VPS50, SERPINB8, MANEAL, CD151, MTX3, NT5DC3, FBXW7, CHST1, NR6A1,
USP14, CNOT6, STAM, DPY19L4, MOSPD1, CDK17, ATP6V1B2, IGF1, ACBD3, PIGU, GAP43, HSD17B7P2, NTSR1, GTPBP4, PIGY, SNORA24, ANTXR1, FZD3, UQCRC2, FOLH1, F2RL2, PHLDA3, LRRC8B, ARHGAP42, SMS,
GTF2I, MRPL37, PDIA4, NAGLU, IAH1, COL5A1, KCND1, TPP1, HOXB2, GPR137B, FANCE, ZYX, PNO1, NRIP1, IGSF10, SFXN2, NCBP2, ZBTB34, STRA13, SEC24D, IFITM2, ADA, GRB2, EIF4E3, RPS23,
MTFMT, ACTA2, GOLGA1, UBAP1, STX18, FAM114A1, CCNJ, PYGL, CECR2, MMP2, SEMA3D, SLC16A13, PIM2, ZBTB17, PDLIM5, NLN, F11R, ZNF92, IDH2, GTF2B, ZNF664, CHIC2, CERCAM, ATG5, CDK8,
ZRSR2, GPAM, MAFB, ATG10, ABHD14A, DARS2, NAPG, BOK, KLHL15, FDPS, LRRC40, UBE2D4, TRMO, H6PD, SOX11, CD81, RUBCN, UBE2D1, ZXDA, CFAP251, HEYL, NGDN, RBM22, RNF149, TFE3,
TFAP2A, EPS8, CLN8, RAB23, LRP12, GATA2, HLA-C, UFM1, PYCR1, MYLIP, SLC33A2, BYSL, BAIAP2, WASF1, LEF1, SLC49A4, SNORD45C, TNFRSF12A, MIR3675, MDFI, SLC38A1, DENND2C, PPP1R12A, A4GALT, ABHD2,
PTK7, MACROH2A1, AP1S1, PRKCB, GAPT, MKRN1, PHC2, EIF2AK2, INSIG1, POLR3H, SLC37A4, DNAJC7, CHGA, CRTC2, GON7, TBC1D2, FXR2, CNTN6, VEGFB, HERPUD1, SNTA1, ITGAV, PPIAL4E, TMEM198, APOL6,
SGF29, CORO6, STIM2, MFAP4, NYNRIN, ARV1, CCNC, MDFIC, GDF11, TRIAP1, SLC2A13, CSRP2, LINC03040, BCL10, SPCS3, DIPK1B, ATG12, VMA12, IL13RA1, DYNLRB1, NXPH4, BPHL, HIRIP3, RC3H2, SLC35A4

Perturbed factor: EGR2 (DataSet_01_242)
